Silenced gene: NCAPD2
Species: Homo sapiens
Database: CM4AI KOLF21J CRISPRi Gene Perturbation Atlas, Harmonizome

Up-regulated genes (248):
STAC2 SYT15B SLC35F6 IFT70B SGCG WDR24 HNRNPA1L2 KCTD11 TRIM7 PHYHIP TMC1 MYOM1 SEC14L4 FOXO4 SACK1G SHANK3 PSENEN PCED1A NALF2 CBARP CALB2 ARHGAP44 WDR81 IRF5 ENTREP1
ZNF550 AQP5 PDGFB SAXO2 FAM3A P2RX3 FTCD CACNA1I UNC5A IFFO2 TCL1B RIN2 MAMLD1 TMEM79 ABCG4 CCNA1 MST1 ANKRD65 SERTAD4 SPDYE2 CRISPLD2 LOXHD1 HTR4 CENPS ZNF98
RFX4 BYSL DGKQ ASCL2 WDR31 CTSC C19orf84 NOC4L BEGAIN REXO5 BLOC1S3 SACM1L ADRA1D LMO2 CACNA1H TCF24 TATDN2 ACOT11 ARID1B PIGZ CIART MC1R ZNF41 SPI1 PROKR2
MLLT6 P4HA3 PCDH19 DCAF12L1 MUC1 TRIL TLCD3B ILDR1 OTOGL FAM76B CC2D2A IGFL2 ADGRF3 SLC36A1 FAM90A24 IFIT1B SMAD9 KAT2B GPD1 PABPC1L2B RASL12 ETV2 H2BC14 ZNF214 CORO1A
POU2F3 DNAH1 IFIT1 SCN4A DYNLT3 BEST2 ZNF28 AGT RGS11 PNMA6A SLC17A7 TCP11L2 TEKTIP1 MSANTD7 DUSP9 TPSD1 ATG9B POU2AF3 CWF19L1 CITED1 CILP2 ATAD3C OR52E5 CUL7 ANKRD42
KLK3 SV2C HGD ZNF415 ZC3H11A POU2AF1 BAIAP3 LOC112694756 UGT3A1 CSTA ZNF630 SPDYE18 SMTNL2 TMEM190 ASPHD2 KANK4 RHOBTB2 MPZL3 MUC5B SPATA12 SLC14A1 CHRNA4 TNK1 SLC25A20 MARCHF11
JAM2 C8orf58 NT5E ZEB1 METTL13 TAS2R31 BARX1 MEX3C H2BC10 P4HB GABRB2 ERBIN CTXND2 RAB3IL1 NAT16 ALG1L2 MBNL2 FLRT1 C2CD4D LAMP3 FN1 MYOZ1 TTLL1 NTF4 SMIM38
LGALS2 VASN CNDP1 ICAM1 SIKE1 ZDHHC23 HYPK ARMCX6 NOTCH4 PDZD7 S100A2 KCTD17 JHY FLT3LG ARL11 TDRD12 WDR20 OXSM EPHA5 PTGFR SULT1C4 LGALS3 RANBP3L TBX15 ITGA9
CYP2F1 S1PR5 SGK2 TMEM255A INHBA TRAF1 FXYD5 LRTM1 STARD5 BMPER OSBPL5 SRXN1 SOX30 OR2AJ1 CLDN18 SH2D5 KCNIP3 DPPA5 FRS3 PCDHB6 WFDC6 ASB16 CHST3 TSPAN15 CD7
AFP KLHDC1 NCDN ZBTB45 DOK1 PDZD9 TM4SF20 CFAP54 USP27X IGSF22 C19orf73 CFAP77 CLC CYB561D1 SLC5A5 PANK4 SLC13A5 TMC2 MOB3B DAPK2 CEP131 SULT1A3 EVA1A
